Organism: Homo sapiens
Source: CM4AI KOLF21J CRISPRi Gene Perturbation Atlas, Harmonizome

Up-regulated genes (256):
ABCC11, ABCC12, ACSM1, ACSM5, ADAM18, ADIPOQ, AGXT2, AKAP5, ALDH1A3, ALDH3A1, ALOX15, APOL6, AQP7, ARHGAP20, ATP13A2, ATP4B, B4GALNT1, BMP5, BTBD16, C11orf87, C7orf57, C9orf57, CABP4, CACNG3, CARD9,
CCDC13, CD1C, CD302, CD34, CD52, CD8B, CEACAM3, CFAP119, CFAP206, CGB7, CIMIP2C, CIMIP7, CLEC1A, CLEC7A, COL22A1, COMMD9, CPLX3, CSNK2A3, CSTL1, CXorf58, CYP4A11, DAP3, DAW1, DGCR6L, DIDO1,
DMBX1, DMP1, DNAJC22, DPH2, DPY19L1, DRC5, DRC7, DRD2, DUSP29, DYDC1, E2F1, EBF1, EBLN1, EDA2R, EDN2, EEA1, EFCAB3, EFCAB9, EREG, ERICH3, ETFRF1, EWSR1, FABP12, FAIM2, FAM153A,
FBXO40, FBXO47, FITM1, FOLR3, FOXP2, FPR2, FYB2, FYN, GC, GCOM1, GGCT, GH1, GJB6, GJD4, GLT6D1, GOLGA6L2, GOLGA8K, GPR150, GPR22, GRAPL, GSKIP, GSTCD, H1-6, H2BW2, H3C8,
HCFC2, HHLA2, HLF, HM13, HMX3, HTATSF1, ICAM4, IER3, IER5, IGSF11, IL23R, IL36G, IRAG1, ISCA2, ITGBL1, ITK, KCNK4, KCNN3, LAPTM5, LHFPL7, LMNTD1, LOC107986837, LRRC10B, LRRC24, LRRC71,
LRRIQ3, LSM11, LTF, LY6G6C, LY6K, LYRM9, MAPK11, MAPRE3, MBLAC1, MEIG1, MFSD11, MMP12, MT4, MTOR, MYL10, MYL7, MYO19, MYOC, MYOCOS, NKTR, NLRP3, NLRP6, NLRP9, NPC1L1, NR0B1,
NR1H4, NR5A1, NRCAM, NRN1, OGT, OLIG2, OR13A1, OR14J1, OR2AT4, OR2L5, OR2T8, OR8D4, OVGP1, P2RX5, PAX9, PCDHB6, PDZRN4, PGR, PHOX2A, PKD2L1, PLAAT4, PLIN1, PLPP4, PPDPFL, PPIE,
PPP1R27, PPP1R3C, PRM1, PRPH, PRR18, PRSS21, PSMA8, PTK6, PTPN20, PYGO1, QNG1, QRICH1, RAET1E, RIMBP2, RIPPLY2, RNASE8, RPA1, RPA4, RPL36AL, RSAD2, RSPH10B2, RSPO3, RWDD1, S100A5, S100B,
SEZ6L, SGSH, SIGLEC15, SLC10A6, SLC17A8, SLC22A25, SLC25A12, SLC35G5, SLC46A2, SLC4A5, SLC4A9, SLC7A4, SLC9A4, SMAD6, SMIM43, SOFU1, SP1, SPATA22, SPDEF, SPINT3, SRL, ST6GALNAC2, SYTL5, TACR2, TAS2R10,
TCP11L1, TEX10, THBD, TM4SF1, TM7SF2, TMPRSS12, TMPRSS13, TNFRSF17, TNFSF14, TNS4, TOMT, TOR1AIP2, TRHDE, TRIM38, TRPM5, TTC9B, TTYH3, UBE2E2, UCP1, ULBP1, UTS2R, VSX2, WFDC9, WNK4, XRCC2,
ZBTB14, ZNF257, ZNF26, ZNF705A, ZPLD1, ZSWIM2

Silenced gene: RABEP2
